CPC006 LOVO 6H-mk-2206-10.0
Homo sapiens, Enrichr library LINCS L1000 Chem Pert

Set type: genes differentially expressed after treatment with a drug or compound
Resource: https://clue.io/

Up-regulated or higher (107):
- CARMIL1 (capping protein regulator and myosin 1 linker 1)
- ADGRE5 (adhesion G protein-coupled receptor E5)
- ADRA2B (adrenoceptor alpha 2B)
- EAF2 (ELL associated factor 2)
- NOTCH1 (notch receptor 1)
- NAXD (NAD(P)HX dehydratase)
- BMP3 (bone morphogenetic protein 3)
- C1orf35 (chromosome 1 open reading frame 35)
- PTGES (prostaglandin E synthase)
- WBP1L (WW domain binding protein 1 like)
- EHD1 (EH domain containing 1)
- CLDN15 (claudin 15)
- BEX4 (brain expressed X-linked 4)
- CACNG5 (calcium voltage-gated channel auxiliary subunit gamma 5)
- ATP6V1C1 (ATPase H+ transporting V1 subunit C1)
- DUSP6 (dual specificity phosphatase 6)
- CHRNA3 (cholinergic receptor nicotinic alpha 3 subunit)
- APBA1 (amyloid beta precursor protein binding family A member 1)
- RAC2 (Rac family small GTPase 2)
- BATF (basic leucine zipper ATF-like transcription factor)
- CENPE (centromere protein E)
- CNPY4 (canopy FGF signaling regulator 4)
- ADD3 (adducin 3)
- P2RY2 (purinergic receptor P2Y2)
- COL4A3 (collagen type IV alpha 3 chain)
- KCNC3 (potassium voltage-gated channel subfamily C member 3)
- XK (X-linked Kx blood group antigen, Kell and VPS13A binding protein)
- KIF20A (kinesin family member 20A)
- NPAS2 (neuronal PAS domain protein 2)
- CBFA2T2 (CBFA2/RUNX1 partner transcriptional co-repressor 2)
- ALDH18A1 (aldehyde dehydrogenase 18 family member A1)
- B9D2 (B9 domain containing 2)
- LHX1 (LIM homeobox 1)
- CRADD (CARD and death domain containing adaptor protein)
- CDKN1B (cyclin dependent kinase inhibitor 1B)
- CYP3A43 (cytochrome P450 family 3 subfamily A member 43)
- KIF2C (kinesin family member 2C)
- ABI2 (abl interactor 2)
- FAM53C (family with sequence similarity 53 member C)
- EBP (EBP cholestenol delta-isomerase)
- CCDC33 (coiled-coil domain containing 33)
- ARIH1 (ariadne RBR E3 ubiquitin protein ligase 1)
- CTNNAL1 (catenin alpha like 1)
- TAX1BP1 (Tax1 binding protein 1)
- ABCA6 (ATP binding cassette subfamily A member 6)
- POU5F1P4 (POU class 5 homeobox 1 pseudogene 4)
- FAM234B (family with sequence similarity 234 member B)
- ETAA1 (ETAA1 activator of ATR kinase)
- NALF2 (NALCN channel auxiliary factor 2)
- DKK3 (dickkopf Wnt signaling pathway inhibitor 3)
- ALDH3A2 (aldehyde dehydrogenase 3 family member A2)
- ARL2BP (ARF like GTPase 2 binding protein)
- FDFT1 (farnesyl-diphosphate farnesyltransferase 1)
- DSG2 (desmoglein 2)
- CXCR5 (C-X-C motif chemokine receptor 5)
- CACNG4 (calcium voltage-gated channel auxiliary subunit gamma 4)
- KRT12 (keratin 12)
- PGM1 (phosphoglucomutase 1)
- LSM14A (LSM14A mRNA processing body assembly factor)
- CCDC40 (coiled-coil domain 40 molecular ruler complex subunit)
- DKFZP434A062 (uncharacterized LOC26102)
- BNC2 (basonuclin zinc finger protein 2)
- ALOX5AP (arachidonate 5-lipoxygenase activating protein)
- CLN8 (CLN8 transmembrane ER and ERGIC protein)
- BMP10 (bone morphogenetic protein 10)
- ASAP3 (ArfGAP with SH3 domain, ankyrin repeat and PH domain 3)
- HLA-DRA (major histocompatibility complex, class II, DR alpha)
- TAF6 (TATA-box binding protein associated factor 6)
- EPOR (erythropoietin receptor)
- ARID1A (AT-rich interaction domain 1A)
- DCAF11 (DDB1 and CUL4 associated factor 11)
- CA12 (carbonic anhydrase 12)
- AAK1 (AP2 associated kinase 1)
- VPS26C (VPS26 endosomal protein sorting factor C)
- CLEC11A (C-type lectin domain containing 11A)
- KATNA1 (katanin catalytic subunit A1)
- CLCNKB (chloride voltage-gated channel Kb)
- APOBEC3G (apolipoprotein B mRNA editing enzyme catalytic subunit 3G)
- DIAPH1 (diaphanous related formin 1)
- MARS1 (methionyl-tRNA synthetase 1)
- AKR1A1 (aldo-keto reductase family 1 member A1)
- ACRV1 (acrosomal vesicle protein 1)
- PPID (peptidylprolyl isomerase D)
- TMEM230 (transmembrane protein 230)
- GAP43 (growth associated protein 43)
- GAR1 (GAR1 ribonucleoprotein)
- ARHGAP28 (Rho GTPase activating protein 28)
- BLCAP (BLCAP apoptosis inducing factor)
- KDR (kinase insert domain receptor)
- MRPL12 (mitochondrial ribosomal protein L12)
- EIF1AX (eukaryotic translation initiation factor 1A X-linked)
- CDK1 (cyclin dependent kinase 1)
- CPN2 (carboxypeptidase N subunit 2)
- CNOT6 (CCR4-NOT transcription complex subunit 6)
- IL4R (interleukin 4 receptor)
- CCHCR1 (coiled-coil alpha-helical rod protein 1)
- CADM4 (cell adhesion molecule 4)
- NRF1 (nuclear respiratory factor 1)
- FPGS (folylpolyglutamate synthase)
- APOA1 (apolipoprotein A1)
- ADK (adenosine kinase)
- AP1S1 (adaptor related protein complex 1 subunit sigma 1)
- EPB41L1 (erythrocyte membrane protein band 4.1 like 1)
- CHRNG (cholinergic receptor nicotinic gamma subunit)
- AK2 (adenylate kinase 2)
- ATP5F1D (ATP synthase F1 subunit delta)
- LBP (lipopolysaccharide binding protein)

Down-regulated or lower (48):
- ACE2 (angiotensin converting enzyme 2)
- APOBEC3A (apolipoprotein B mRNA editing enzyme catalytic subunit 3A)
- APOOL (apolipoprotein O like)
- ATXN1 (ataxin 1)
- B4GALT1 (beta-1,4-galactosyltransferase 1)
- BAZ2A (bromodomain adjacent to zinc finger domain 2A)
- CALU (calumenin)
- CEP97 (centrosomal protein 97)
- CHI3L1 (chitinase 3 like 1)
- CHRNA2 (cholinergic receptor nicotinic alpha 2 subunit)
- COBLL1 (cordon-bleu WH2 repeat protein like 1)
- CRYGC (crystallin gamma C)
- CYP1A2 (cytochrome P450 family 1 subfamily A member 2)
- CYP2A7 (cytochrome P450 family 2 subfamily A member 7)
- DCPH1 (damage control phosphatase 1)
- DMTF1 (cyclin D binding myb like transcription factor 1)
- DOCK9 (dedicator of cytokinesis 9)
- DSCC1 (DNA replication and sister chromatid cohesion 1)
- DTL (denticleless E3 ubiquitin protein ligase adapter)
- DYNC1LI2 (dynein cytoplasmic 1 light intermediate chain 2)
- EIF3G (eukaryotic translation initiation factor 3 subunit G)
- FHL1 (four and a half LIM domains 1)
- FKBP4 (FKBP prolyl isomerase 4)
- FMO2 (flavin containing dimethylaniline monoxygenase 2)
- FOS (Fos proto-oncogene, AP-1 transcription factor subunit)
- GNRHR (gonadotropin releasing hormone receptor)
- GRIA3 (glutamate ionotropic receptor AMPA type subunit 3)
- H2AZ2 (H2A.Z variant histone 2)
- HNRNPH2 (heterogeneous nuclear ribonucleoprotein H2)
- HNRNPL (heterogeneous nuclear ribonucleoprotein L)
- HOXA10 (homeobox A10)
- IGF1R (insulin like growth factor 1 receptor)
- KCNJ12 (potassium inwardly rectifying channel subfamily J member 12)
- NXT1 (nuclear transport factor 2 like export factor 1)
- PDK3 (pyruvate dehydrogenase kinase 3)
- PSG3 (pregnancy specific beta-1-glycoprotein 3)
- RFX1 (regulatory factor X1)
- RITA1 (RBPJ interacting and tubulin associated 1)
- SESN1 (sestrin 1)
- SNHG20 (small nucleolar RNA host gene 20)
- STC1 (stanniocalcin 1)
- TAFAZZIN (tafazzin, phospholipid-lysophospholipid transacylase)
- TJP1 (tight junction protein 1)
- TMEM258 (transmembrane protein 258)
- TSPAN4 (tetraspanin 4)
- VAMP3 (vesicle associated membrane protein 3)
- ZNF287 (zinc finger protein 287)
- ZSCAN12 (zinc finger and SCAN domain containing 12)
